Organism: Mus musculus
Source: Enrichr library Gene Perturbations from GEO
Set type: genes differentially expressed after knockdown, knockout, mutation or overexpression of the named gene
Resource: http://www.ncbi.nlm.nih.gov/geo/

Up-regulated or higher (143):
- Mup4 (major urinary protein 4)
- Tfam (transcription factor A, mitochondrial)
- Mup6 (major urinary protein 6)
- Tmsb4x (thymosin, beta 4, X chromosome)
- Apoa2 (apolipoprotein A-II)
- Slc22a12 (solute carrier family 22 (organic anion/cation transporter), member 12)
- Dnajc12 (DnaJ heat shock protein family (Hsp40) member C12)
- Igfbp1 (insulin-like growth factor binding protein 1)
- Vtn (vitronectin)
- Syn1 (synapsin I)
- Gm9757 (predicted gene 9757)
- Ddi2 (DNA-damage inducible protein 2)
- Cox17 (cytochrome c oxidase assembly protein 17, copper chaperone)
- Gstm3 (glutathione S-transferase, mu 3)
- Rpl37a (ribosomal protein L37a)
- H2bc1 (H2B clustered histone 1)
- Ambp (alpha 1 microglobulin/bikunin precursor)
- Ttr (transthyretin)
- mt-Co2 (cytochrome c oxidase II, mitochondrial)
- Dexi (dexamethasone-induced transcript)
- Rdh12 (retinol dehydrogenase 12)
- Serpina1d (serine (or cysteine) peptidase inhibitor, clade A, member 1D)
- Rnase4 (ribonuclease, RNase A family 4)
- Gm9806 (predicted gene 9806)
- Cbr1 (carbonyl reductase 1)
- Mup3 (major urinary protein 3)
- 8430428J23Rik (RIKEN cDNA 8430428J23 gene)
- H2bc26 (H2B clustered histone 26)
- Fgl1 (fibrinogen-like protein 1)
- H2bc14 (H2B clustered histone 14)
- Ang (angiogenin, ribonuclease, RNase A family, 5)
- Cyp39a1 (cytochrome P450, family 39, subfamily a, polypeptide 1)
- Ang4 (angiogenin, ribonuclease A family, member 4)
- Hsf1 (heat shock factor 1)
- E130304I02Rik (RIKEN cDNA E130304I02 gene)
- Errfi1 (ERBB receptor feedback inhibitor 1)
- Mid1ip1 (Mid1 interacting protein 1 (gastrulation specific G12-like (zebrafish)))
- Hba-a1 (hemoglobin alpha, adult chain 1)
- mt-Nd4l (NADH dehydrogenase 4L, mitochondrial)
- Rps14 (ribosomal protein S14)
- Serpina3m (serine (or cysteine) peptidase inhibitor, clade A, member 3M)
- Tlr9 (toll-like receptor 9)
- Lbp (lipopolysaccharide binding protein)
- Fgb (fibrinogen beta chain)
- Tat (tyrosine aminotransferase)
- Nnmt (nicotinamide N-methyltransferase)
- Elovl3 (ELOVL fatty acid elongase 3)
- Tfap2e (transcription factor AP-2, epsilon)
- Rpl5 (ribosomal protein L5)
- Cbs (cystathionine beta-synthase)
- Selenop (selenoprotein P)
- G6pc1 (glucose-6-phosphatase catalytic subunit 1)
- Ces1c (carboxylesterase 1C)
- Sult1e1 (sulfotransferase family 1E, member 1)
- Tm7sf2 (transmembrane 7 superfamily member 2)
- Enho (energy homeostasis associated)
- Sts (steroid sulfatase)
- Gulo (gulonolactone (L-) oxidase)
- Csad (cysteine sulfinic acid decarboxylase)
- Ass1 (argininosuccinate synthetase 1)
- Nrn1 (neuritin 1)
- Drc10 (dynein regulatory complex subunit 10)
- Foxq1 (forkhead box Q1)
- Rbp4 (retinol binding protein 4, plasma)
- Aldh1b1 (aldehyde dehydrogenase 1 family, member B1)
- Gc (vitamin D binding protein)
- Arid5b (AT-rich interaction domain 5B)
- Ces3b (carboxylesterase 3B)
- Gstp1 (glutathione S-transferase, pi 1)
- Mat1a (methionine adenosyltransferase 1A)
- Slc25a25 (solute carrier family 25 (mitochondrial carrier, phosphate carrier), member 25)
- Id3 (inhibitor of DNA binding 3)
- Abcb11 (ATP-binding cassette, sub-family B member 11)
- Serpina1e (serine (or cysteine) peptidase inhibitor, clade A, member 1E)
- Hpd (4-hydroxyphenylpyruvic acid dioxygenase)
- Tsc22d1 (TSC22 domain family, member 1)
- Ptms (parathymosin)
- Mup5 (major urinary protein 5)
- Rpl7a (ribosomal protein L7A)
- Itih4 (inter alpha-trypsin inhibitor, heavy chain 4)
- Lrg1 (leucine-rich alpha-2-glycoprotein 1)
- Fbxo2 (F-box protein 2)
- Fgg (fibrinogen gamma chain)
- Lyz2 (lysozyme 2)
- Tagln (transgelin)
- Gstm1 (glutathione S-transferase, mu 1)
- Hbb-bt (hemoglobin, beta adult t chain)
- Gm13112 (predicted gene 13112)
- Apoe (apolipoprotein E)
- Sqstm1 (sequestosome 1)
- Defa3 (defensin, alpha, 3)
- Angptl8 (angiopoietin-like 8)
- Hpx (hemopexin)
- Cyp2c29 (cytochrome P450, family 2, subfamily c, polypeptide 29)
- Col18a1 (collagen, type XVIII, alpha 1)
- Fth1 (ferritin heavy polypeptide 1)
- C4b (complement C4B)
- Ctsl (cathepsin L)
- Raver2 (ribonucleoprotein, PTB-binding 2)
- Khsrp (KH-type splicing regulatory protein)
- Hp (haptoglobin)
- Serpina7 (serine (or cysteine) peptidase inhibitor, clade A (alpha-1 antiproteinase, antitrypsin), member 7)
- Itih3 (inter-alpha trypsin inhibitor, heavy chain 3)
- Mup1 (major urinary protein 1)
- Rusc1 (RUN and SH3 domain containing 1)
- Tubb2a (tubulin, beta 2A class IIA)
- Ahsg (alpha-2-HS-glycoprotein)
- Or51s1 (olfactory receptor family 51 subfamily S member 1)
- Klf2 (Kruppel-like transcription factor 2 (lung))
- Trf (transferrin)
- Slc4a9 (solute carrier family 4, sodium bicarbonate cotransporter, member 9)
- Cyp2c70 (cytochrome P450, family 2, subfamily c, polypeptide 70)
- Serpina3k (serine (or cysteine) peptidase inhibitor, clade A, member 3K)
- Oaz1 (ornithine decarboxylase antizyme 1)
- Gm6607 (predicted gene 6607)
- Smagp (small cell adhesion glycoprotein)
- Cdk5r2 (cyclin dependent kinase 5, regulatory subunit 2)
- C3 (complement component 3)
- Igfbp2 (insulin-like growth factor binding protein 2)
- Foxh1 (forkhead box H1)
- H2bc12 (H2B clustered histone 12)
- Rpl8 (ribosomal protein L8)
- Gnmt (glycine N-methyltransferase)
- Agt (angiotensinogen)
- Ago4 (argonaute RISC catalytic subunit 4)
- Lars2 (leucyl-tRNA synthetase, mitochondrial)
- Alb (albumin)
- Serpina1b (serine (or cysteine) preptidase inhibitor, clade A, member 1B)
- Ggt6 (gamma-glutamyltransferase 6)
- Ang3 (angiogenin, ribonuclease A family, member 3)
- Cd5l (CD5 antigen-like)
- 1700049J03Rik (RIKEN cDNA 1700049J03 gene)
- Ptprz1 (protein tyrosine phosphatase receptor type Z, polypeptide 1)
- Ppa1 (pyrophosphatase (inorganic) 1)
- Apom (apolipoprotein M)
- C8b (complement component 8, beta polypeptide)
- Serpina3j (serine (or cysteine) peptidase inhibitor, clade A (alpha-1 antiproteinase, antitrypsin), member 3J)
- Grin2d (glutamate receptor, ionotropic, NMDA2D (epsilon 4))
- Cth (cystathionine gamma lyase)
- Zfpm1 (zinc finger protein, multitype 1)
- Mt2 (metallothionein 2)
- H1f10 (H1.10 linker histone)
- Tpt1 (tumor protein, translationally-controlled 1)

Down-regulated or lower (457):
3000002C10Rik Aacs Aadac Aatk Abcc3 Abcd3 Abcg2 Abcg5 Abhd14b Acaa1a Acaa1b Acaa2 Acadm Acat1 Acot13 Acox1 Acsl1 Acsl5 Acsm1 Acsm3 Adh1 Adh5 Adipor2 Adk Afm
Agmat Agpat3 Ak3 Akr1a1 Akr1c13 Akr1c19 Akr1c20 Akr1c6 Aldh1a1 Aldh1a7 Aldh1l1 Aldh2 Aldh3a2 Aldh6a1 Aldob Angptl4 Aox3 Apoa5 Apob Apoc2 Apoc3 Apoc4 Apof Apol9b Aqp8
Por Arg1 Arsa Asgr1 Asgr2 Aspg Atp5f1a Atp5f1b Atp5f1c Atp5f1e Atp5mc3 Atp5me Atp5mf Atp5mk Atp5pd Atp5pf Aurkaip1 Avpi1 AW112010 AY036118 Azgp1 B2m Bbox1 BC089597 Bckdhb
Bcl6 Bdh1 Bhmt Bhmt2 Bkgd Bnip3 Bola3 Bphl C1qbp C1ra C8a C8g Ca3 Cat Ccs Cd1d1 Cd81 Cebpb Ces1d Ces1e Ces1f Ces1g Ces2e Chchd2 Cisd1
Clstn3 Cmbl Coasy Comt Cox4i1 Cox5a Cox5b Cox6a1 Cox6c Cox7b Cox8a Coxfa4 Cpt1a Cpt2 Creb3l3 Creld2 Cryz Cst3 Scp2 Ctsz Cyb5a Cyp2a12 Cyp2a22 Cyp2a4 Cyp2a5
Cyp2c23 Cyp2d10 Cyp2d12 Cyp2d26 Cyp2d9 Cyp2e1 Cyp2f2 Cyp2j5 Cyp3a11 Cyp3a16 Cyp3a41a Cyp3a44 Cyp4a12a Cyp4a14 Cyp4a31 Cyp4v3 Cyp7b1 Dbi Dbp Ddt Decr2 Depp1 Dgat2 Dhrs7 Dmgdh
Dnajc19 Gpt Dpys Dynll2 Ech1 Echdc2 Echdc3 Echs1 Eci1 Eci2 Edf1 Egfr Ehhadh Eif1 Eif3h Elovl5 Ephx2 Erg28 Esd Etfa Etfb Eva1a F11 F2 Fabp2
Fads2 Fah Fbp1 Fdx1 Fmc1 Ftcd Gabarapl1 Gamt Gatd3a Gbe1 Gcdh Gcgr Rgs16 Ghr Glo1 Glrx5 Got2 Gpc1 Gpt2 Gpx4 Grb7 Grhpr Gsta3 Gstz1 Gys2
H2-D1 H2-K1 H2-Q1 H2-Q10 H2-Q2 H2-Q4 H2-Q5 H2-Q7 H2-T10 H2-T23 H3c14 H3f3b Hacd3 Hadh Hadhb Hagh Hal Hebp1 Herpud1 Hgfac Hibch Hint1 Hint2 Hmgcl Hmgcs2
Hmgn2 Hsd11b1 Hsd17b10 Hsd17b11 Hsd17b13 Hsd17b2 Hsd17b4 Hsd3b4 Hsd3b5 Hsp90b1 Hspa5 Hspa8 Hspd1 Hspe1 Hyi Ifi27 Iftap Igf1 Igtp Iigp1 Immp2l Inmt Insig2 Iscu Itgb5
Bri3 Junb Keg1 Khk Kng1 Krt18 Krt8 Lect2 Lmf1 Lonp2 Lpin2 Man2a1 Manf Maob Gckr MARC2 Marchf8 Mbl2 Mcm10 Mdh2 Mgll Mgst1 Mknk2 Mlycd Mmd
Morf4l2 Mpc1 Mrpl12 Mrpl51 Msrb1 Mst1 Mtarc1 Mthfs Mtss1 Mug1 Mug2 Nat8 Nat8f1 Naxe Ndrg2 Ndufa1 Ndufa13 Ndufa2 Ndufa5 Ndufa7 Ndufa9 Ndufb3 Ndufb8 Ndufb9 Ndufc2
Ndufs1 Ndufs3 Ndufs4 Ndufs5 Ndufs6 Neat1 Nipsnap1 Nme2 Nr1h4 Nr1i2 Nudt7 Nudt9 Oxnad1 P4hb Pafah2 Paox Park7 Pcbd1 Pcx Pdcd6 Pdia3 Pebp1 Pecr Perp Pex11a
Pex16 Pex39 Pgam1 Pgk1 Pgm2 Pgrmc1 Phb2 Phyh Phyhd1 Pigt Pipox Plg Plin2 Plpp3 Pmpcb Polr2l Pomp Ppara Ppp1cb Proc Prodh Prodh2 Prxl2a Psma5 Psmb10
Psmb4 Ptgr3 Pxmp2 Pygl Pzp2 Qprt Rarres2 Reep6 Retsat Rgn Rida Rnaset2b Rnf125 Romo1 Rpl12 Rpl17 Rpl23 Rpl3 Rpl36a Rpl38 Rpl9 Rplp1 Rplp2 Rps12 Rps23
Rps27 Rps27a Rps27l Rps29 Rps7 Rsrp1 S100a10 Saa2 Sardh Sc5d Scd1 Sdhb Sdr42e1 Sec14l2 Sec14l4 Sec61b Sec61g Selenbp1 Selenbp2 Sem1 Sephs2 Serf2 Serp1 Serpina6 Serpinc1
Sil1 Sirt3 Slc16a2 Slc25a10 Slc25a47 Slc25a5 Slc27a2 Slc27a5 Slc37a4 Slc38a3 Slc47a1 Slco2b1 Smlr1 Snap47 Acat2 Sod2 Spp2 Sqor St3gal5 Suclg1 Sucnr1 Sult1a1 Sult2a8 Syvn1 Taldo1
Tdo2 Thrsp Tm4sf4 Tmbim6 Tmed9 Tmem19 Tmprss6 Tmt1b Tor1a Trp53inp2 Tspan31 Ttc39c Ttpa Txndc17 Ubb Ubc Ugt1a6b Ugt2a3 Ugt2b38 Uox Upb1 Upp2 Uqcr10 Uqcrc1 Uqcrc2
Uqcrfs1 Uqcrq Urah Uroc1 Urod Vdac3 Vnn1

Gene list: Rora KO mouse GSE23736 sample 1154
Study: GSE23736
